Organism: Homo sapiens
Source: Harmonizome dataset LINCS L1000 CMAP Signatures of Differentially Expressed Genes for Small Molecules
Set type: small molecule perturbation
Association: gene-small molecule associations by differential expression of gene following small molecule perturbation
Measurement: gene expression by L1000 assay

Increased expression (176):
1060P11.3, ABCA5, ABHD4, ABLIM1, ACSF2, ADAMTS1, ADGRG1, ADIRF, AHNAK, ALDH5A1, AMDHD2, ANK3, ANPEP, ANXA4, APOA1, ASS1, ATF3, ATP2B4, AZGP1, BIRC3, BTG1, C3, C6orf62, CARMIL1, CAST,
CCNG2, CD24, CD36, CD59, CFB, CFI, CGA, CKB, CLU, COL4A1, COL5A1, COMP, CRYAB, CSF2RB, CTSZ, CYFIP2, CYP1B1, DAB2, DCN, DDAH2, DDX3Y, DEPP1, DMD, DNAJB2, DSP,
DSTN, DUSP1, EFEMP1, EFNA1, EPS8L2, ERBB2, FABP4, FBN1, FILIP1L, FKBP1B, FLRT3, FOS, FOSB, FOSL2, FOXC1, FSTL1, FXYD3, GADD45B, GDPD5, GLS, GLUL, GPRC5B, GSTA1, H2AC25, HCLS1,
HLA-F, HLA-G, HMOX1, HOXA5, HPGD, ID4, IFI27, IGFBP7, IGHM, IRF6, ISG15, KLF2, KLF6, KRT14, KRT17, KRT23, KRT5, KRT7, LAMA3, LCN2, LOX, LPL, LTBP1, LY75, MAF,
MAPKAPK2, ME1, MFAP5, MSN, MYO6, NDRG1, NEBL, NFIL3, NMRK1, NNMT, NPEPL1, NPTX2, NR3C1, NREP, OBSL1, OPTN, OXTR, PAN2, PCK1, PDCD4, PDGFD, PDZK1IP1, PERP, PHYH, PMEPA1,
PROM1, PSMB8, PXDN, RAB11FIP1, RAPGEF2, RARRES1, RASGRP1, RASSF2, RCAN1, RETREG1, RHOQ, RNF128, RPL38, RUNX1, SATB1, SCD, SEL1L3, SELENOP, SERINC3, SERPINA3, SERPINE1, SH3BGRL, SH3BP5, SIK1, SLC1A1,
SOX4, SPARC, SPINK2, SPINT2, SST, ST6GALNAC2, STAT3, SULT1A1, SYNGR3, TACSTD2, TAGLN2, TAP1, TCEA2, TMEM45A, TMT1A, TNIP1, TRAM2, TRIM22, TRIM38, TSKU, TXNIP, UPF3A, VAMP8, VAT1, WIPI1,
YPEL5

Decreased expression (130):
STK17A, CXCL8, NLGN4X, PLK2, PTPN12, GINS2, CXCL1, LTF, FOSL1, DLC1, LYZ, SQOR, PNMA8A, S100A12, ASCL1, ENC1, TCN1, RRS1, SPRED2, MAN1C1, DTL, TMEM158, KLK11, CPB1, XIST,
CDC6, TFAP2B, S100A9, ANP32E, MAL, STEAP1, COL4A6, EXO1, DKK1, LPAR1, C5, GRWD1, CDC20, CAPN6, RFC3, EIF4EBP1, NPTX1, CADPS2, SOX9, ST3GAL5, SPRY1, GEM, TXN, MYH11, BCHE,
ACD, RAP1GAP, NRGN, PKIA, CHI3L1, IGFBP5, CCND1, STUB1, NT5E, S100A8, SPRY2, PRPF4, NPY, LRIG1, NTS, PDE4B, ETV1, ABCC5, PRKCB, POLE2, PRKCH, KRT13, HGF, SKP2, RPIA,
MRTO4, SERPINB2, SPRY4, RFC2, SLC35F2, NFIB, RRM2, CEACAM1, GNG11, UBE2S, ZBTB18, CKAP4, CALML5, ITM2A, NOP56, PLAC8, DUSP4, CDC25A, PTMA, MALL, IL13RA2, PCSK1, RAD23B, RGS2, TNC,
SFRP1, TIAM1, CD44, FABP7, PITX1, ANXA1, MLPH, LMO3, ENPP2, CRIP1, NEFL, CCL2, TNFRSF21, CD9, VCAN, ARL4C, ODC1, HMGA2, ID2, PHGDH, ADRB2, PHLDA1, ETV5, DDAH1, STC1,
ORC6, SPRR1B, IER3, HOXB6, DUSP6

Set: BRD-K49865102_PD-0325901_A549_24_h_0.04_um
